Organism: Homo sapiens
Source: Enrichr library LINCS L1000 Chem Pert
Set type: genes differentially expressed after treatment with a drug or compound
Resource: https://clue.io/

Up-regulated or higher (12):
ADH5, CEP76, CLCNKB, CRB1, DTL, GYS1, H2BC8, HTR5A, NPY, NRG1, PROS1, SMC1A

Down-regulated or lower (8):
AGRN, CIB2, DOCK6, FN1, NOP14-AS1, NRP1, PIN1, SEC22B

Gene list: CPC017 MCF7 24H-gbr 13069 dihydrochloride-10.0
